Organism: Homo sapiens
Source: Harmonizome dataset LINCS L1000 CMAP CRISPR Knockout Consensus Signatures
Set type: gene perturbation
Association: gene-gene associations by differential expression of gene A following perturbation of gene B
Measurement: gene expression by L1000 assay

Increased expression (249):
KIF20A, SORL1, XPO7, CSGALNACT1, AGR2, FASN, FGFR3, RAPSN, FADS1, KIF18B, ZBTB18, KANK2, CCNF, SKP2, ITPR3, HMGB1, MYO5C, HMGCS1, CROCCP2, TGM2, LRP4, SORD, PTCH1, SLIT2, PRDX2,
PAN2, HOXC6, NUCKS1, NELL2, RERE, MAGEA3, NCAPD3, INSIG1, SMC1A, PRKCA, SLC37A4, DHFR, SLC35E2B, TRMT5, PER3, GANAB, PRC1, JADE2, TARDBP, RPS4Y1, PRKDC, CDCA4, APLP2, NBPF10, LMO3,
WWC3, NSD2, FOXM1, PLK1, LIG1, DLGAP5, CENPF, PBK, ICMT, BCLAF1, HNRNPR, TOP2A, UBE2S, MYH11, NAV2, HELLS, NFIB, TNC, LUC7L3, FANCL, PFKL, ANKRD10, CDC25B, PLCB3, HMGB3,
ABCC4, ELOVL6, TBL1X, HNRNPA3, SIRT3, SCD, SRSF1, PCMTD2, OLFM1, LMNB2, GOLGA8A, PCDH9, FAM111A, RXRA, DEGS1, CIT, PGGHG, ZMIZ1, TACC3, FUBP1, HNRNPA1, LBR, NKTR, MFHAS1, HNRNPH1,
CBX5, TIA1, ZNF266, MLEC, NPC1, IFT81, AXL, CCP110, DHCR24, HNRNPA2B1, BRD3, KIF1B, NEK2, SYNE2, CPS1, ACACA, UNG, DAPK1, PNISR, GUSB, SMARCA4, SYNM, PCP4, HMGN2, ASF1B,
POLA1, IPO9, ATP8A1, LONP2, NEMP1, NDC80, TIMELESS, LMNB1, FBXW2, SNX7, ASPM, BCHE, NKX3-1, COL4A3, CDC20, NPM3, GLG1, USP7, SMC2, TBCD, POLE, SLC25A37, EPHB2, LGR4, ANOS1,
NSMF, TAF15, PTBP1, SNX1, FANCI, LEF1, KIF15, NOTCH2, MCM3, KIF4A, PRPF19, PCGF2, PRIM1, JPT2, PPA2, CCNL2, ATMIN, RDH11, TPX2, UNC13B, ADGRA3, HADHA, BIRC5, CCNB2, HMMR,
RMND5A, FBXO5, SRRM1, FKTN, ESPL1, LGR5, ATP1A1, TMSB15A, MAGEA12, NEIL3, NASP, CDK19, KLK2, GTSE1, RFC5, MTHFD1, THYN1, CKAP2, NTS, NUSAP1, SLC2A4RG, TRIM28, TOP2B, DAG1, KIF23,
LSS, CBR4, NMU, RNF144A, SNRNP200, RFC3, FEN1, MPHOSPH9, PSRC1, DCXR, LRIG1, MEX3D, NUP188, CSE1L, BMI1, ZNF217, ZNF532, OIP5, MDC1, ARGLU1, ACAD8, MOXD1, KDM1A, SSRP1, PNKP,
CDC7, SERPINB9, DDAH1, KCNN2, HNRNPU, PSD3, SPARC, KIF14, SMCHD1, PGM1, EIF2AK2, CCL18, FAM120A, NCAPD2, DEPDC1, POLE2, PAXIP1, IKBKE, PPP3CA, EPHX2, ZCCHC14, ZNF318, WDR6, UTRN

Decreased expression (250):
SERPINB2, IFI27, CRYAB, CSTA, SCGB2A1, KRT5, KRT14, CRABP2, HSPA1A, PGAM1, ATF3, S100P, TPM4, S100A9, CDKN1A, H1-2, COG7, PEG3, GJA1, TNNT1, FOLR1, GADD45A, H2AC6, RGCC, HMOX1,
ADM, S100A8, PERP, TACSTD2, MT1E, MT1X, IL1RN, HSPA2, ANXA1, S100A14, MVP, H2BC5, AREG, CHAC1, CXCL8, KRT19, KRT13, CLTB, MT1G, SCGB1D2, SERPINB5, DCN, SST, SLC2A3, RND3,
KRT23, TM4SF1, KRT6A, GPRC5A, AZGP1, AOC1, PCOLCE2, FABP4, ZNF91, ECM1, MT1F, CFD, STC2, EMX2, AQP3, MT1HL1, WDR7, GOLT1B, SPRR3, GABRP, PITX3, AKR1C2, MAFF, TAGLN, CCL20,
MAP1LC3B, DSP, ALOX5AP, EDN1, IFI6, RGS4, EMP1, FOSL2, CTSD, PAPSS2, TUBB2A, MT1H, FABP5, RAB11FIP1, IFIT1, SERPINB1, ASS1, PPP1R15A, RCAN1, PLIN2, SELENOP, LY96, SNAI2, KLF6, GPR137B,
THBS1, BAMBI, TP53I3, LGALS3, ACTA2, DNAJB9, JMJD6, CD59, TUBA4A, RALA, SLN, CA12, LTF, BEX4, SLPI, RTN2, SCGB2A2, ISG20, ZFP36, CEACAM1, ABHD4, TXNL1, CA2, GPNMB, CST7,
NEU1, SH3BGR, TNNC1, RRAGC, RNF125, ADAMTS5, HSD11B2, FHL2, RAP1B, MFAP5, KRT17, SGK1, CLCA4, PMAIP1, RBM34, KRT6B, AKR1C3, CYB5R1, ZYX, MAL, GALNT1, S100A2, CLEC3B, KLF4, MIR22HG,
SRPX2, YPEL5, TENT5A, MT2A, CLDN7, KLK5, SSR3, DHRS2, ACTA1, ATP6V1F, TTN, C1orf54, SAT1, MMP19, AKR1C1, PLIN3, ZMAT3, CLEC2B, IPO13, F2RL1, ADH1B, PTGER4, ERBB4, MUC5AC, HBEGF,
TSPAN1, KYNU, EVI2A, MT1M, HTRA1, GLRX, ACOT13, IER5, POLDIP2, G0S2, SFRP4, S100A7, TNFSF10, ETHE1, POLR2D, GUCY2C, TIGAR, NUPR1, SNCA, TGFBR3, SLC38A2, PTHLH, BTG3, CKM, IFIT3,
MMP10, EGFL6, SELENOT, PCK1, CYP4B1, SH3GLB1, DOK5, TMEM47, AMOTL2, CYB5A, TIPARP, IGFBP2, PPP1R16B, PFKFB3, SERPINA5, TPD52L1, DHRS9, SOWAHC, SERPINB8, ATP6V1E1, HSPB8, MEN1, AHR, ELL2, DUSP11,
LSP1, ATP6V1H, FXYD3, DEFB1, KLK10, DSG3, ADIRF, FN1, SLC2A10, RIOK3, SCNN1A, STON1, RRAGD, RHCG, ATP6V0E1, DUSP14, LHFPL2, CD36, CYP17A1, PGK1, APOD, LAMTOR3, HSPB1, COQ10B, GSK3B

Gene set: RFXANK
regulatory factor X-associated ankyrin-containing protein. Major histocompatibility (MHC) class II molecules are transmembrane proteins that have a central role in development and control of the immune system. The protein encoded by this gene, along with regulatory factor X-associated protein and regulatory factor-5, forms a complex that binds to the X box motif of certain MHC class II gene promoters and activates their transcription. Once bound to the promoter, this complex associates with the non-DNA-binding factor MHC class II transactivator, which controls the cell type specificity and inducibility of MHC class II gene expression. This protein contains ankyrin repeats involved in protein-protein interactions. Mutations in this gene have been linked to bare lymphocyte syndrome type II, complementation group B. Multiple alternatively spliced transcript variants encoding different isoforms have been described for this gene. [provided by RefSeq, Jul 2013] (NCBI Entrez Gene Database, 8625)
Link: https://ncbi.nlm.nih.gov/gene/8625
